Experiment: EBF1 OE MOUSE GSE2192 CREEDSID GENE 857 DOWN
Species: Mus musculus (genes given as human orthologs)
Database: ChEA3 benchmark signatures
Content: genes that go down after a single transcription factor is knocked out, knocked down or overexpressed (GEO study)

Genes (328):
AARS1, ACADM, ACAT2, ACKR3, ACO2, ACOT7, ACTG1, ADH5, AHCY, AHNAK, AIMP1, ANP32B, ANXA1, ANXA2, AP2M1, AP3S1, APP, ARL14EP, ARL6IP5, ARPC1B, ASNS, ATF4, ATF5, ATG12, ATP5F1A,
ATP5F1C, AUP1, AVPI1, BMI1, BTF3, CALU, CAVIN2, CAVIN3, CBX6, CCN2, CCT2, CCT4, CD24, CD55, CD81, CDC37, CDKN2C, CDO1, CDSN, CEBPB, CENPB, CITED2, CLIC1, CNBP, CNN2,
COL1A1, COL1A2, COL4A1, COL5A2, COL8A1, COMT, COPS6, COX6A1, COX7A2L, CPE, CPNE1, CPNE3, CRABP1, CREB3L1, CS, CSDE1, CSRP2, CST3, CTDSP2, CTNNB1, CYB5R3, CYBA, CYC1, CYP51A1, CYTH3,
DCN, DDIT3, DLG1, DNAAF10, DNM1, DRG1, DYNLL1, EEF1A1, EEF1A2, EEF2, EIF1, EIF2A, EIF3C, EIF3D, EIF3G, EIF3L, EIF4B, EIF6, EPS8, ESD, ETS2, F2R, FAM107B, FAM120A, FBXL15,
FDFT1, FDPS, FDX1, FN1, FOXG1, FRMD6, FTH1, FYRD1, FZD2, GAPDH, GARS1, GAS2, GHITM, GLG1, GNAS, GNB2, GORASP2, GPC1, GPC4, GSTO1, H1-0, H2AZ1, H3-3A, H3-3B, HADH,
HCFC1R1, HDAC5, HMGA2, HMGB1, HMGN1, HNRNPH1, HNRNPL, HNRNPM, HPRT1, HSD17B10, HSP90AB1, HSP90B1, HSPA5, HSPA8, HSPA9, HSPH1, IARS1, IDI1, IGF1R, IGFBP6, IGSF10, IL33R, IMPDH2, INPP5A, IQGAP1,
ISG20, JUND, KCTD10, KLHL7, LARS1, LCLAT1, LGALS1, LGALS3, LMNA, LOX, LPAR1, LRP1, LTA4H, LUM, MACF1, MAGED1, MAN2A1, MANF, MAP1LC3A, MARCHF6, MBNL1, MDH2, MFGE8, MIDN, MRPL16,
MSMO1, MSN, MTCH1, MTSS2, MVD, MYL12A, NAP1L1, NARS1, NCAM1, NCKAP1, NDRG1, NDUFS2, NEK7, NFE2L1, NFE2L2, NFIX, NFKB2, NOP53, NPM1, NR2F1, NSA2, NSDHL, NUCLEOLIN, OCIAD1, OCM,
OGN, PABPC1, PAPSS1, PCK2, PDGFRA, PDHA1, PDHB, PDIA3, PDIA4, PDPN, PFN1, PGRMC1, PIGQ, PLA2G4A, PLEC, PLK2, PLP2, PLPP1, PNP, PNRC2, POLM, PPP2R1A, PPP2R5A, PRDX3, PRKACB,
PRMT1, PRPF6, PSAT1, PSD, PSMA6, PSMA7, PSMB7, PTGFR, PTGIS, PTTG1IP, QARS, RAB18, RABAC1, RAC1, RAD21, RAMP3, RARG, RBM3, RBMS2, RBP1, RDX, RETREG1, RGS2, RIN2, RNF11,
RNH1, RPL10, RPL10A, RPL19, RPL28, RPL3, RPL5, RPLP0, RPS19, RPS2, RPS3, RPS6, S100A6, S1PR3, SARS1, SCARB1, SCP2, SELENOF, SELENOT, SERINC3, SGPP1, SLC12A2, SLC3A2, SLC7A5, SMARCD1,
SMOC2, SND1, SNHG1, SQLE, SQSTM1, ST6GALNAC6, STIP1, STX2, STX4, SUCLG2, SYPL1, TAF10, TBC1D1, TCEA1, THBS1, THBS2, THY1, TINAGL1, TM7SF3, TMED7, TOP1, TPM1, TPT1, TRIB3, TRIM28,
TSC22D1, TSPAN31, TSPO, TTC33, TWIST2, TXNIP, UBA2, UBC, UBE2M, UBE2R2, UBE2S, UBL3, UGT1A10, UQCC2, UQCRC1, UQCRC2, VBP1, VCAN, VEGFD, XBP1, XDH, YBX1, YBX3, YWHAZ, ZBED3,
ZC3H14, ZFP36L2, ZFR
